RELB (DataSet_03_449)
Homo sapiens, KnockTF

Method: differential expression after knockdown or knockout of a transcription factor or cofactor; direction is not given

Most changed genes, in the source's order (500):
RPS6KA6, C1orf94, KCNK10, AFAP1-AS1, DKK4, TMEM132C, TOX, PID1, HMCN1, SERPINB7, EMX2, LIX1, LYPD1, CDH11, RBP2, FPR3, GAD2, ACSM2A, RFPL2, CD28, SLC2A2, OR51E1, GPRC5D, ONECUT1, DNAH9,
SYT14, HSPB2, SRRM4, GALNT3, CHRDL1, FCRL5, FAM133A, SAMD9L, NANOG, C1S, COL4A5, SPTLC3, ATP10A, VAT1L, AGXT, SFTA1P, RBFOX1, DSC3, PCDH19, MAGEA12, ALCAM, SLC6A12, MAGEH1, PAPPA, PART1,
TMEM71, AURKC, CUX2, SLC12A5, PROK1, CHST4, ZC4H2, CCL26, VGLL3, CNTN2, MMP3, HDAC9, DIO2, HMGCS2, IL24, FCAMR, FAM27C, OR51B4, PDE6G, SLA2, KCNJ3, TMEM200A, HHIPL1, ENTPD3, TSPO2,
IGFL1, TPSB2, TREM2, AFF3, SELP, SIX3, CDHR4, NAT2, LOC100287846, NCKAP1L, SLFN11, KRTDAP, PCP4, HEPH, MYO1F, ALPK2, SPATA19, UNCX, CRYBB1, TNP1, GADL1, BMPR1B, CPB2, ZNF737, GABRQ,
PECAM1, LIN28A, CPXM2, C5AR1, CNTN1, MAGEB6, DDO, TMEM130, SPATA21, PRELP, TACR1, PDE1A, SPP1, SLC25A2, DLX5, LCN15, SLCO2B1, PKNOX2, AQP2, MTMR10, CIMAP1C, SYT3, PIP5K1B, ATP2B2, ARHGEF6,
SETBP1, XCR1, TPSAB1, ADD2, FBXO47, FGF21, OR51B5, SORCS2, CRYAB, GABRA3, PDGFRB, SEMA3A, ZC3H12B, IMPG2, ADAMTS12, PNPLA1, TFAMP1, TMEM140, OR51M1, FXYD2, TBX5, TNFRSF17, ZNF750, JSRP1, CCDC8,
PTH2, SCUBE1, DAAM2, INMT, LCP2, PCSK1, GRIN2B, PDE1C, NTRK2, TMEM37, OPRL1, KISS1, NFASC, NTSR1, SLC1A3, CXCR2, NLGN1, GARIN1B, FAM13C, KRTAP5-9, ITGBL1, C16orf89, RPRML, KL, EPHB1,
EHF, EFHB, SLC8A1, SLC3A1, CHRM1, BCL2L10, SLC26A11, CAMKV, NKX2-1, TCF4, CTTNBP2, DAPL1, TRIM6, GARIN2, ANPEP, RENBP, DACH1, RSPO1, MIR3671, PDE4B, SLC16A1, LOC653513, SNORD92, LRRTM1, SULT1C4,
GRM7, KCNMB2, TRIML2, PCDHGA2, TNFRSF10C, NPBWR1, HNF4G, SRGN, APOA1, MIR141, FAM186A, NR1H4, CMA1, SSTR1, FOXB1, MEP1B, KLK12, GARIN5B, LIPI, ERG, UPB1, MIR1249, ARL13A, CNGA2, BGN,
HSD11B1, CLEC4F, NUDT11, MYBPH, HBE1, SLC6A13, GNG4, VTN, PTPRZ1, PTGS1, OLFML3, ITIH5, ASB9P1, FPR1, ARHGAP9, EPN3, DSCAM, AR, PLA2G5, CALB1, KCNH8, SPSB4, HSD17B2, CYTIP, SLC4A4,
CPA6, GRHL2, KCTD19, ZNF556, PDE6A, ZNF610, RNF128, LCE1E, ZSCAN23, ALOX15B, MYO18B, AKAP14, CABP5, VWA5A, RASGEF1C, UPK3A, PKDCC, IGFBP5, SLC9A4, ATP12A, LONRF2, PLCD4, ADAM23, THSD7A, ASB4,
SV2C, NAV3, NCALD, CTRC, LAX1, NCKAP5, SCN9A, MIR3132, KCNJ13, UGT1A1, MIR425, PROK2, PLA1A, CSTA, SLC7A14, TPRG1, ACTBL2, ACOT12, KCNN2, SNCAIP, VTRNA1-2, KAAG1, PI16, TREML4, GSTM2P1,
SLC35F1, CALN1, CFTR, CPA1, MIR320A, HTRA4, LOC100130298, RSPO2, PKHD1L1, MIR1206, COL22A1, FAM163B, PKD2L1, TUB, CABP4, GDF3, APOF, PRR25, CDR2, MYH4, LHX1, OTOP2, MIR3189, MIR3190, SCARNA9L,
ZNF157, XAGE3, LRCH2, CCDC160, SPANXN3, IL2RA, PCDHB5, GJB2, KLF8, GYG2, ASB9, MUC16, ELAVL2, CXCL1, OLR1, TSPAN8, TRPV3, MOV10L1, GRID2IP, SLC7A10, NT5E, MYO7A, HSD3B1, DNAH12, DMRT3,
KLKB1, BASP1, CCR6, NPSR1, SMTNL1, RGS6, GOLGA6A, SLIT3, DMD, PDK4, MAOB, ITGA10, CSF2, GZMA, VAX1, CGNL1, C1orf115, WFDC10B, MTMR8, BEX5, CREB5, ZNF648, SNORA77, ANKRD20A1, LCN1,
CD248, TM6SF1, ZNF568, KNDC1, ANKRD6, SHISA9, TRIM22, GAL3ST1, ENPP3, TTLL6, SUGT1P1, ITGAX, FGF3, CD4, ARL14, GAS2L2, CST4, P2RX6, FLT4, TRIM55, HOXC12, FLT1, MTUS2, PBX1, CTNNA2,
TLX1NB, ZAR1L, DTX4, EGFLAM, GPNMB, ENHO, KRT35, SLC15A3, SLA, AREG, TSPAN32, PGM5, PAPPA2, GLP2R, CD79B, SERPINB5, TMSB15A, FLG, MAP2K6, FBXO15, NACAD, ACSM5, NTM, ZCCHC12, EFNA5,
KRT32, SGSH, NKX3-2, SFRP4, SMTNL2, SEMA5A, ANO1, AQP1, CCDC27, PHLDB2, HAS2, RHCG, RHBDL2, COL24A1, TSHB, LCE1A, LENEP, CD1D, FCRL6, ITLN2, RPL31P11, LOC440700, CRB1, AVPR1B, SNORA16B,
AGT, CAPN9, GCKR, ARHGEF33, NAT8, ASB18, MOBP, IQCF1, BTLA, CD200R1L, AHSG, MAPK10, ADH1C, NDST3, IL9, ZNF300, ZNF300P1, EFCAB9, TRIM10, TDRG1, TCF21, MIR339, PAPOLB, GRM3, PRSS37,
LINC03042, CRH, COL14A1, SURF1, MIR1915, LIPJ, LGI1, AS3MT, MUC5B, CALCB, TSPAN18, CD5, FKBP2, MMP1, CASP1, HTR3A, CD3G, CD163, BEST3, DZIP1, GRK1, KBTBD13, ANKRD34C, ACSM2B, ANKRD26P1
